vigabatrin
Homo sapiens, DSigDB

Evidence: expression signature from Connectivity Map microarrays

Down in HL60 cells (1):
SLC16A3

Up in HL60 cells (31):
ABCA1, ARL4C, AXL, CD38, CD86, CFLAR, COL4A2, CREM, DNAH17, DOCK4, DUSP4, FTH1, GPR183, GRAMD1B, KYNU, MX1, MX2, NFAT5, NR4A2, NR4A3, OLR1, PDE4B, PLSCR1, PTP4A1, SDC2,
SH3TC1, SIPA1L1, SKIL, SLC16A10, THBS1, TNFSF10

Down in MCF7 cells (4):
RCC1, NPM3, TAF15, RAD23B
